Perturbed factor: Stat3 (DataSet_11_150)
Organism: Mus musculus
Source: KnockTF
Method: differential expression after knockdown or knockout of a transcription factor or cofactor; direction is not given

Most changed genes, in the source's order (500):
Stat3, Rgs1, Atp6v0d2, Il1rn, Ccl2, Il7r, Slc40a1, Zfp97, Serpinb6b, Plau, Anpep, Ifi27l2a, Spink5, Ctsk, Or8b12b, Trim30a, Tnfsf13, Ndrg4, Fbxo15, Plk2, Dmpk, Slc6a8, Pdgfb, Serpinb1c, Slc9b2,
Ifi44l, Rasgef1b, Hyal1, Siglec1, Dhrs9, Ugt2a2, Cmpk2, Tnfsf8, Ifi44, Yipf7, Syngr1, Mitd1, Fam20c, Fgf11, Ccl4, Rasgrp3, Zbtb32, Calml4, Sla, Or10p21, Cd5l, Hpgds, Rnf157, Or9i16, Myo1d,
Dpysl2, Ifi47, Myo1g, Rnase4, Gm15080, Serpinb7, Pdpn, Layn, Dcstamp, Cd83, Serpinb9b, Sema4d, Rtp4, Serpinb11, Calcrl, Pianp, Ctsl, Flrt2, Nox1, Dsg1b, Slfn5, Serpinb9, Apol7b, Ang, Clcn5,
Fabp7, Nsmaf, Fcgr2b, Pip5k1b, Oasl1, Rilpl1, Usp18, Bend6, Lims2, Zfp457, Pdcd1, Ifi202b, Ptafr, Tlr13, Snap29, Plxdc1, Nxf7, Socs3, Ccl5, Kcnip2, Atp1a3, Igf2bp2, H2-DMa, Slc18a1, Rhoc,
Flnc, Pcdhgb7, Sp100, Uchl1, Slc39a2, Bcl2a1b, Hk3, Ifi203, Trp53i11, Prrg4, Chst10, Bcl2a1a, Cmbl, Epsti1, Lbx1, Cd200r1, Qpct, Eeig1, Ccl19, H2-T24, Serpinf1, Magea1, Gpr176, Or2ad1, Gbp7,
Blnk, Cd200r2, Tbc1d16, Rpl7, Bcar3, Or2m12, Or4c116, Ghr, Itgb7, Trim12c, Osbpl8, Ankrd34a, Or10al3, Gm2663, Dusp4, Slc6a4, Dlg4, Fblim1, Pcdhgb5, Lamc1, Itga6, Irgm2, Itgax, Dcpp2, Cyp4a10,
Cd33, Cadm2, Trpm6, Arap3, Ssxb2, Ifitm7, Prr5, Hspb7, Gpnmb, Opcml, Tmem171, Fcgr4, Zfp934, Acox3, Mov10, Phf11d, Ms4a6c, Defa17, Sh3bp1, Or2r3, Tfcp2l1, Cyp4v3, Crygd, Txk, Eno2,
Ms4a6b, Myo1f, Neo1, Poln, Egr2, H2-T23, Glrp1, Clec2d, Edil3, Or5h23, Ltb, Gm5622, Rapgef5, Sccpdh, Neurl3, Ifit1, Adss1, Gm5169, Or2t47, Erh, Rigi, Cbr3, Ccr1, Ifit2, Rhd,
Ceacam19, Cacna1a, Snai2, Il1b, Siglech, Krtap5-2, Eaf1, Ganc, Gpr179, Zdhhc8, Ccl7, Or2m13, Sun2, Renbp, Cxcl10, Magea3, Tmem51, Cd300ld, Pld2, Sh2d2a, Cubn, Ppm1j, Zfp119a, H2-T13, Pkd1l2,
Rgs2, Sort1, Irf7, Ermardl2, Or5p1, Numb, Tubg2, Dlg3, Gabre, Lrrc69, Serpina1e, Tmem98, Zfp493, Pcdha7, Hyal3, Tlr3, Oas1c, Gbp3, Oas1g, Sik1, Tgm2, Scgb2b20, Ms4a6d, Cdk18, Or5p70,
Cpne1, Pcdha8, Or4c10, Chrm4, Hexb, Ube2r2, Vmn1r62, Kmo, Id3, Or6c8b, Ca6, Dpep2, Flt1, Irgm1, Vcl, Cyp2c55, Tlr8, Oscar, Jam2, Eif1, Or4c58, Isoc2b, Gpr155, Ago4, Taar7f,
Saa2, Oas3, 1700012B09Rik, Gnpda1, Or5p67, Hebp1, Nup210l, Src, Abhd2, Stard5, Zfp747l1, Cebpe, Zfp738, Or4c11b, Alcam, Gm8369, Pcdh7, Bex6, Or1l4, Slc25a54, Gja1, Shmt1, Or4a39, Mageb5, Vmn2r39,
Il4ra, Slfn2, Xtbd1, Alox5, Cd151, Lair1, Akr1b7, Pacrg, Opn3, Clec4n, Tmem170, Bhmt, Rpl17, Apod, Snx8, Samd9l, Tnfrsf26, Igf2r, Defa25, Slfn8, Or52s6, Tcl1b3, Erich2, Mlh3, Ifi204,
Pcbp4, Vmn2r59, Wdr7, Parp14, Rc3h2, Rgs16, Inpp5a, Slc36a3, Or7a38, Il18rap, Acap1, Gm12185, Nlrp10, Prss3b, Itch, Zfp534, Or6aa1, Rasl2-9, Gm5617, Fbxo25, Prame62, Or6c5c, Fbxo8, Fcrl1, Cimap1c,
Lrrn4, Vmn1r229, Oas2, Amotl1, Plekhh2, Rab6b, Hpcal4, Sema4b, Rcbtb1, Spp1, Zc4h2, Icam2, Prkar2a, Parp9, Plekhm1, Cnr2, Or6c201, Dhx58, Or10q3, Zfp182, Slc9a9, Vmn2r34, Nfix, Ppdpf, Frk,
Cd109, Gcdh, AI413582, Iqcg, Errfi1, Or8b44, Slc29a3, Lpin1, Prb1a, Or8k3, Cebpa, Enpp6, Or2a54, Or8g21, Psmd11, Pgp, Dtx3l, Ccdc80, Atp8b4, Prl8a9, Or8k32, Fbxw13, Vmn2r62, Anxa3, Mcee,
Scin, Ahnak, Gstm2, Ank, Gm5141, Or4a15, Aig1, Scn4a, Bbs7, Dnajb9, Gpr174, Angptl4, Id2, Dmwd, Htra4, C3ar1, Acot4, Rsad2, Synpo, St3gal5, Pdia5, Plxnd1, Ifih1, Gpr85, Igtp,
Pramel57, Tbc1d2, Dscc1, Pde4dip, Or4k49, Ap1s3, Card11, Rab3ip, Or2ag16, Gstt4, Pilra, Tubb2a, Vmn2r38, V1rd19, Rhobtb3, Man2a2, Ccdc33, Nhsl3, Lsm6, Cysltr1, Or10v1, Or2a57, Gimap6, Suox, Nmrk1,
Cd9, Or12k7, Isg20, Or4b1b, Gpr82, Prkar2b, Or8d6, Procr, Ccnj, Ambp, Or7a42, Or52e15, Ncoa4, Anxa1, Krtap6-3, Arpc1a, Adh7, Mustn1, Serpina3j, Vmn1r157, Hoxb6, Jag1, Zfp652, Rassf2, Fezf2,
Phf11c, Tmem26, Or13p5, Zfp397, Mgst2, Pcdh12, Nos2, Spin4, Aldh1l2, Wipf3, Mfsd8, Cd1d1, Pgam1, E2f2, Hmgcl, Zfp352, Bglap3, Nab2, Or5g23, Copz2, Chd3, Klra7, Try10, Pdyn, Ipp
